Organism: Homo sapiens
Source: Enrichr library LINCS L1000 Chem Pert
Set type: genes differentially expressed after treatment with a drug or compound
Resource: https://clue.io/

Up-regulated or higher (165):
APOE, ARAP2, AREG, ARPP19, AUTS2, AZU1, C5AR1, CADM1, CD14, CD52, CD74, CDKN1A, CEMIP2, CLEC2B, CST3, CTSS, CXADR, CXCL8, CYP1A1, DEFA4, DKK3, DUSP14, DUSP6, EED, EGR1,
ELANE, ELF4, ELL2, EMP1, ENC1, ENO2, EZR, FABP5, FASTKD5, FCER1G, FKBP1A, FN1, FOLR1, FOS, FOSL1, FOXJ3, FOXO1, FRS2, GABARAPL1, GADD45A, GADD45B, GCLC, GLUL, GNA13, GNAI1,
GPR161, GRN, GSDME, GSN, GTF2B, H2BC8, HECA, HIC2, HLA-A, HLA-B, HLA-C, HLA-E, HLA-F, HLA-G, HMGCS1, HMOX1, HNRNPD, HOPX, IDS, IFI27, IGF2BP3, IGFBP2, IGFBP7, IRF9, ISG15,
KAT6A, KLF6, KLHL2, KLHL24, KLK5, LAPTM5, LGALS8, LHX2, LYN, LYPD1, LYZ, MAFB, MAFF, MARCKS, MCL1, MDK, MEIS2, MERTK, MIR22HG, MMP1, MMP9, MT1E, MTF2, MX1, NBL1,
NCAM1, NFIL3, NPIPB3, NPL, OPHN1, OSER1, PAWR, PEG10, PELI1, PLEKHF2, PLOD2, PPFIBP1, PPP1R15A, PRSS23, PTN, RAD21, RALGDS, RBP1, REL, RGCC, RLF, RNASE1, RORA, RSRC2, RUNX3,
S100A10, SCG5, SCGB2A1, SDC2, SELENOP, SERPINF1, SERPING1, SERPINH1, SESN1, SLC1A3, SPARC, SPARCL1, SPRED2, SQLE, SST, STK17A, SUCO, THBS1, TIGAR, TIMP3, TIPARP, TLE1, TLK2, TLR4, TNFRSF21,
TP53BP2, TRAF3IP2, TUBB2A, TXNIP, TYROBP, WAC, WEE1, WT1, XIST, YPEL5, ZBTB43, ZCCHC2, ZNF292, ZNF394, ZNF91

Down-regulated or lower (76):
- ADGRG2 (adhesion G protein-coupled receptor G2)
- ADGRG6 (adhesion G protein-coupled receptor G6)
- AGTR1 (angiotensin II receptor type 1)
- AIMP2 (aminoacyl tRNA synthetase complex interacting multifunctional protein 2)
- AKAP1 (A-kinase anchoring protein 1)
- ALCAM (activated leukocyte cell adhesion molecule)
- ASCC3 (activating signal cointegrator 1 complex subunit 3)
- ASS1 (argininosuccinate synthase 1)
- BAZ1A (bromodomain adjacent to zinc finger domain 1A)
- C2CD5 (C2 calcium dependent domain containing 5)
- CCND1 (cyclin D1)
- CDC25B (cell division cycle 25B)
- CDK4 (cyclin dependent kinase 4)
- CEP15 (centrosomal protein 15)
- CKLF (chemokine like factor)
- CLGN (calmegin)
- COA3 (cytochrome c oxidase assembly factor 3)
- COX11 (cytochrome c oxidase copper chaperone COX11)
- CXCL12 (C-X-C motif chemokine ligand 12)
- CXCL5 (C-X-C motif chemokine ligand 5)
- CYP1B1 (cytochrome P450 family 1 subfamily B member 1)
- DBI (diazepam binding inhibitor, acyl-CoA binding protein)
- DLD (dihydrolipoamide dehydrogenase)
- DPYSL2 (dihydropyrimidinase like 2)
- EIF4EBP1 (eukaryotic translation initiation factor 4E binding protein 1)
- FTSJ1 (FtsJ RNA 2'-O-methyltransferase 1)
- GALE (UDP-galactose-4-epimerase)
- GALNT7 (polypeptide N-acetylgalactosaminyltransferase 7)
- GLOD4 (glyoxalase domain containing 4)
- HOXC6 (homeobox C6)
- HPGD (15-hydroxyprostaglandin dehydrogenase)
- IARS2 (isoleucyl-tRNA synthetase 2, mitochondrial)
- IGFBP6 (insulin like growth factor binding protein 6)
- IMPA2 (inositol monophosphatase 2)
- KDELR2 (KDEL endoplasmic reticulum protein retention receptor 2)
- LAMA3 (laminin subunit alpha 3)
- LIMCH1 (LIM and calponin homology domains 1)
- MAT2A (methionine adenosyltransferase 2A)
- MET (MET proto-oncogene, receptor tyrosine kinase)
- MRPL12 (mitochondrial ribosomal protein L12)
- MTHFD2 (methylenetetrahydrofolate dehydrogenase (NADP+ dependent) 2, methenyltetrahydrofolate cyclohydrolase)
- MUC5B (mucin 5B, oligomeric mucus/gel-forming)
- MYC (MYC proto-oncogene, bHLH transcription factor)
- NPY1R (neuropeptide Y receptor Y1)
- NRP1 (neuropilin 1)
- PIGP (phosphatidylinositol glycan anchor biosynthesis class P)
- PLCB4 (phospholipase C beta 4)
- POLR2I (RNA polymerase II subunit I)
- POP4 (POP4 ribonuclease P/MRP subunit)
- PRDX4 (peroxiredoxin 4)
- PRMT5 (protein arginine methyltransferase 5)
- PSMG1 (proteasome assembly chaperone 1)
- PTP4A1 (protein tyrosine phosphatase 4A1)
- RFX5 (regulatory factor X5)
- RPA3 (replication protein A3)
- RPL39L (ribosomal protein L39 like)
- RPS27L (ribosomal protein S27 like)
- SCAND1 (SCAN domain containing 1)
- SIK1 (salt inducible kinase 1)
- SLC25A11 (solute carrier family 25 member 11)
- SLC39A6 (solute carrier family 39 member 6)
- SLC39A8 (solute carrier family 39 member 8)
- SLC7A1 (solute carrier family 7 member 1)
- SORD (sorbitol dehydrogenase)
- SPINT2 (serine peptidase inhibitor, Kunitz type 2)
- SSR1 (signal sequence receptor subunit 1)
- TIMM17B (translocase of inner mitochondrial membrane 17B)
- TIMM9 (translocase of inner mitochondrial membrane 9)
- TOX3 (TOX high mobility group box family member 3)
- TSPO (translocator protein)
- TUBG1 (tubulin gamma 1)
- UBE3C (ubiquitin protein ligase E3C)
- WARS1 (tryptophanyl-tRNA synthetase 1)
- XBP1 (X-box binding protein 1)
- XPOT (exportin for tRNA)
- ZDHHC6 (zDHHC palmitoyltransferase 6)

Gene list: LJP006 LNCAP 24H-BMS-345541-10
